Organism: Homo sapiens
Source: Enrichr library LINCS L1000 Chem Pert
Set type: genes differentially expressed after treatment with a drug or compound
Resource: https://clue.io/

Up-regulated or higher (218):
A4GALT, AASS, ABO, ADAM22, AK2, AKAP8L, AKAP9, AMDHD2, ANGPTL2, ANKRD17, ANKRD40, ANXA4, AOC1, AP2S1, APMAP, APOE, APOO, ARG2, ARHGEF3, ARRB2, ATOSB, BAP1, BBS4, BCL7C, BIRC5,
CACNA1B, CACNA1D, CALD1, CALM3, CAPN10, CCDC6, CCL17, CCL25, CCND2, CD44, CDC14B, CDC40, CEACAM5, CELP, CENPF, CEP104, CHAF1A, CNOT9, COPS7B, COPS8, COX7C, CPLX2, CREB1, CSF3R, CTBP1,
CYP46A1, DCAF15, DCN, DCTD, DICER1, DNAAF2, DNAJC9, DSN1, DTNA, DYNC1LI1, DYRK1B, DYSF, ECH1, ECPAS, EDA, EEF1E1, EGF, EI24, ELF5, ENPP1, EZH1, FAM13B, FAM174C, FAM234B, FGF6,
FLJ42627, FOXC2, FRY, GLUD1, GPC1, GPR107, GZMA, H2BC4, HAVCR1, HCFC2, HIGD1B, HIGD2A, HLA-C, HLA-DRA, HLF, HNF4G, HNRNPA3, HSP90B1, HSPB1, HTATSF1, ICA1, ICAM2, ICOS, IFT22, IGHM,
IL16, INKA2, IPO13, IVD, IVNS1ABP, JAKMIP2, KAT7, KCNS3, KDM3A, KDM5B, KHDRBS3, KIAA0319L, KLHDC8A, KLHL26, LGALS3BP, LMCD1, LMO4, LOC100499177, LOX, LPIN1, LY75, MAP1A, MAP2K2, MAP2K5, MAP3K7,
MAP4, MARS1, MATR3, MBNL1, MEIS3P1, MIS18A, MLNR, MPIG6B, MPRIP, MSX1, MT1G, MTMR7, NABP1, NARS2, NASP, NBR1, NCR3, NPAS2, NPM1, NPM3, NPR2, NSMAF, NTRK2, NUP93, OGFOD3,
OSGIN1, OTOF, PAIP1, PANK3, PANX1, PBX1, PCSK2, PGM5, PHGDH, PKDREJ, PKLR, PLPBP, PMEPA1, PNLIPRP2, PNP, POU5F1P4, PPP1CC, PRKAG2, PRY, PSG7, PSMA2, PTPN21, PTPRF, PWP1, QPCTL,
RAB3GAP2, RAD50, RBMS1, REG1CP, RER1, RNF19B, RPAIN, RPL23AP32, RPL28, RPL29, RPL39, RPL7, RRN3P1, RTCB, RUNX3, SAMD4B, SASH3, SCAMP1, SEC23A, SERPINA6, SERPINB2, SH2D3A, SHTN1, SLC16A2, SLC35A1,
SSBP2, ST6GAL1, SUB1, SULT1E1, TAF1A, TAF6, TAX1BP1, TCP10L3, TGFB2, TMEM230, TP53I11, TRAM2, UBE2C, USP29, UTP14A, VWA7, WNT6, ZNF250

Down-regulated or lower (211):
PTK2 HESX1 CRYBB1 CSTF1 CLXN BNC2 ADAM23 ACOT7 CLN3 ACSBG1 ALDOA CPSF1 DMAC2 AKR1C1 FLAD1 ASGR2 GUCY1A2 APOC4 CD84 DHX9 AKTIP HMGCS1 ALDH3B1 AP1M2 AKAP1
GNPTAB ALX3 CYB561 ALDH6A1 EP300 ADM EVA1B ARL3 CD63 DIO3 CHD3 DHRS2 SPAG7 CANT1 GNAS CASP7 FPGT TRPV6 B3GALT1 COX8A RTN2 DCK PAICS JMJD6 BLNK
STK25 ANKRD12 ADAMTS9 CD4 BMAL1 ARPP19 PTPRK GFPT1 ATP7A TSPAN4 DEGS1 EGFR VCAN FUBP1 AMH HBQ1 RXYLT1 AMACR MVB12B STX4 NALF2 KDSR ATXN7L1 MISP BRCA2
XBP1 SGF29 HAND2 EVX1 BNIP3L OXCT1 CST1 CAPN6 UTP25 CDKN1C UBE3B COPB2 APOA1 CSNK2A1 CUL4B SKIC2 CALM1 GPRC5B BLOC1S1 PLSCR1 HSD17B12 COMT ELF4 YKT6 PHKB
ETHE1 NR5A2 NGRN CYLD LRRC41 ELK4 COIL CRB1 BHLHE40 GRID2 AKAP10 CRISP3 TMEM267 ADH5 CTAG2 EFNA4 CEMP1 ARMH3 GNPAT AJAP1 HLA-DRB6 ANGEL2 RFX5 ADO CALD1
PLS1 RAI14 GPAA1 FAM174B CLINT1 IDH2 ABHD6 FMO2 CCDC40 EML3 IGF2R H2BC8 ARHGAP35 COBLL1 KIT CLDN18 NPEPL1 BBLN CEBPA CYP2C9 HSPA1A AGK CCDC33 ACKR1 ADAM3A
CCL5 CLEC5A CHRNG HDLBP ST3GAL5 CEP97 ATP6V1D EPHB1 DBP GLDC ATRN GDPD5 SLC25A14 STAT5B AAK1 ARHGAP15 ATP2C1 ATF4 CARMIL1 ABHD2 EHMT1 FAM222B DCAF7 COL10A1 CLEC1B
HDGFL3 ETV6 CASKIN2 STXBP2 CNOT4 ADAMTS2 CALR DCPS ADAM19 ARL1 GNG11 EDNRA ATF6 KDELR2 DIRAS3 BACE2 CACTIN PIK3R4 FIS1 NOSIP NELFB CRK IQGAP1 ASMT CASP10
RPL39L ABCE1 PLEKHH3 CD81 HOXB8 DSP FGFR1 RAB31 PECR CALM3 CENPC

Gene list: CPC001 HCC515 24H-sarmentogenin-10.0
